BC-94-GN01_0.01uM
Homo sapiens, Harmonizome dataset NIBR DRUG-seq U2OS MoA Box Gene Expression Profiles

Dose=0.01uM, Pyrimethamine, Dihydrofolate Reductase (DHFR) Inhibitors;Pharmacological Chaperones targeting DHFR, GSTP1 (Novartis, 4993)

Link: https://pubchem.ncbi.nlm.nih.gov/compound/4993
Set type: drug perturbation
Association: gene-drug perturbation associations by differential expression of gene following drug perturbation
Measurement: gene expression by RNA-seq

Increased expression (19):
SNRPD2 MYL6 TRMT112 RPS18 C19orf33 HSPB1 MYL2 TIMM8B MTHFD1 CCT7 ELOB TMEM200A BAAT PPDPF RPL35 TPM2 UBB TUBB2A UBA52

Decreased expression (12):
- LIX1L (limb and CNS expressed 1 like)
- ACER3 (alkaline ceramidase 3)
- MTREX (Mtr4 exosome RNA helicase)
- MSMO1 (methylsterol monooxygenase 1)
- SERINC2 (serine incorporator 2)
- C8orf76 (chromosome 8 open reading frame 76)
- EIF4G2 (eukaryotic translation initiation factor 4 gamma 2)
- DOCK5 (dedicator of cytokinesis 5)
- FBXO34 (F-box protein 34)
- ORC3 (origin recognition complex subunit 3)
- MDC1 (mediator of DNA damage checkpoint 1)
- ZNF561 (zinc finger protein 561)
